Cell-essential genes in COR-L279
Homo sapiens, BioGRID ORCS

To identify gene hits at an FDR < 0.05, ORCS estimated FDRs for the CERES Avana dataset using customized gold-standard positive and negative sets of genes. The custom positive set included genes essential in at least 90% of cell lines in both the CERES Avana dataset (PMID:29083409) and the 10 lines included in Bertomeu et al. (PMID:29038160). The custom negative set included genes essential in zero cell lines from one of the two datasets and in <=10% of the other dataset.

Cells: COR-L279 (Lung Cancer Cell Line)
Setup: Timecourse, 21 Days
Phenotype: cell proliferation
Library: Avana (CRISPRn, knockout, Cas9)
Format: Pool, negative selection
Genes scored: 17670
Analysis: CERES
Hit criterion: Score.2 (FDR) < 0.05
Study: Meyers RM (2017), PMID 29083409

Hits (1581):
TBC1D3C, EIF2S1, RAN, PSMA6, SNRPD1, PSMA1, PSMD7, SARS1, KIF11, POLR2L, PHF5A, CDK1, CDC123, BUB3, YARS1, YRDC, SS18L2, POLR2E, SMU1, PSMD14, SNRNP200, SNRPF, POLR2I, POLR2J, CDC45,
DTYMK, MASTL, PRPF19, ETF1, NEDD1, PUF60, PSMB5, ESPL1, RACK1, POLR3A, AARS1, KPNB1, PAFAH1B1, NEDD8, CHAF1B, PSMA3, PSMB3, TBC1D3H, MMS22L, PSMA4, VPS25, CCT3, PDRG1, PRELID1, LRR1,
PPWD1, DTL, RUVBL1, POLR2B, FARSB, ATP6V0C, PCNA, RBM22, SF3A1, HSPA9, RRM2, INTS11, VCP, RPS20, CDC27, BRF2, SNRPE, POLR2A, HNRNPK, SEC13, RRM1, RNGTT, ANKLE2, CDC16, SF3B4,
RUVBL2, RPL4, POLR1C, UTP15, ALG11, SF3B5, COPB1, PLK1, WDR43, RPS17, RNPC3, TRMT112, LSM2, CENPN, POLR1A, SNRPD2, TRNT1, WEE1, MAK16, PSMA7, ISCU, PSMB6, UBTF, ZMAT2, WDR82,
EEF2, BUB1B, SRSF3, MYC, ATP6V1B2, TUBB, EIF3A, XPO1, RPL27, PRPF31, PSMD6, SF1, PSMA5, DYNLRB1, ECT2, SPC24, RPL23, SRSF2, GINS2, SNRPB, ANAPC11, RPS29, CDK7, RPL10A, RPS6,
RSL24D1, XAB2, ATP6V1F, PSMA2, TUBGCP2, CDC23, DUT, RCC1, POLR3B, MED30, SF3A2, SMC2, GPN1, EIF3CL, YKT6, CHEK1, PMPCA, RPS9, CKAP5, CHMP6, IARS1, PCBP2, NCAPG, THOC7, NIP7,
ZPR1, RPL37, POLR2G, SF3B3, DDX49, DHX37, TUT1, DPAGT1, GUK1, MTOR, PSMB4, CDCA8, POLD3, CTCF, CENPW, POLR2D, RPS11, KARS1, YJU2, UTP4, INTS3, RPL12, LUC7L3, MIS18A, GRPEL1,
ATP6V0B, SRBD1, PSMD4, SRSF7, U2AF1, MED8, DHX8, POLE, TRAIP, RPL19, BIRC5, AURKB, RAD21, NARS1, RFC2, RRP12, RPS16, EIF2B3, SNU13, PRPF8, NCBP2, PFDN2, RFC3, PRC1, RPS15A,
TRAPPC3, DDB1, SBNO1, DDX56, MTBP, NUP93, RPL11, SFPQ, SNRPC, CPSF4, MTREX, CWC22, BORA, DBR1, RPL14, CDC42, SBDS, CCNA2, TONSL, ROMO1, U2AF2, RPL18, FAU, TUBG1, CCT4,
PPA1, MARS1, RPL3, RPL18A, HSPE1, ISY1, SNRNP25, RPL9, XRCC6, CPSF1, RPL32, PSMC3, PAM16, CDK9, HNRNPH1, RPS14, TRAPPC11, GSPT1, INCENP, WDHD1, ABCE1, RPL7, TAF6, DNAJC17, ECD,
HARS1, TXN, GINS1, FOXD4, RBM8A, PSMD3, RPAP1, POLE2, LTO1, WDR55, RABGGTB, TXNL4A, CARS1, NUS1, OR4F4, PCID2, NSF, TPX2, SAP30BP, QARS1, COPA, EFTUD2, TINF2, GEMIN5, CENPK,
LONP1, EIF4A3, CHAF1A, SRP54, SDE2, TOP2A, SPC25, TANGO6, NELFB, MED11, TRIAP1, RPLP2, RPP21, UBL5, POLR2C, PRIM1, POLR3K, NCBP1, ORC6, SLU7, NUP133, MVK, ACTL6A, EIF3B, UBE2M,
DDX55, SNRPG, AIRIM, CDT1, ELOB, RABGGTA, NUP205, SYS1, ZMAT5, MRPS21, RPS24, SNRPA1, CRCP, TMED7, POLR3H, CCT2, HYOU1, NUTF2, DHDDS, SPOUT1, KIF23, PRPF6, PSMB2, RPL23A, SENP6,
ZNHIT2, ZNF830, HAUS1, TSR1, NACA, PRELID3B, RPS13, RPL8, SF3B2, GPN2, ALDOA, SUPT6H, TARS1, LYRM4, EIF2B2, CHCHD4, NOP58, NOL10, RPL24, RPA1, NFS1, DONSON, RPA3, TAMM41, GGPS1,
RPS19, BCL2L1, PSMG4, MAD2L2, PMF1, EIF3I, PELP1, RACGAP1, WBP11, SF3A3, TUBGCP5, JAZF1, SNW1, PWP2, PHB2, NRDE2, GTF2B, RBM25, CUL1, RPS8, YARS2, USP5, TIMELESS, NUP85, HAUS5,
SPCS3, SNRNP35, NUDT21, GAPDH, MCM7, CDCA5, INTS9, NUF2, DYNC1I2, SSU72, SOD1, CLP1, CENATAC, SSRP1, SYMPK, EIF1AD, USP36, OSGEP, GTF2A2, RPS28, BANF1, CIAPIN1, PGD, ERH, BMS1,
TTC27, MCM4, DDX41, BUD23, ELL, PRMT1, IMP4, PREB, GPN3, MAT2A, CLNS1A, DDX54, CHMP4B, PHB1, THAP1, PMPCB, RBM17, TUBGCP3, IFITM3, ANAPC4, TIMM10, H3C15, TAF7, CDC6, FDPS,
HSPD1, DDX10, EXOSC4, CDC20, VARS1, RPL13, CPSF3, POLR2F, ELP5, RPL17, LSM7, RPS27A, EXOSC6, RPL5, CLTC, RPS12, TICAM2, TRRAP, WARS1, EIF3D, SLC7A6OS, EIF4B, COPS6, COPB2, RBM19,
SAP18, LARS1, PPP1R10, GARS1, TOMM40, MCM5, ARL2, FCF1, PSMD13, HNRNPC, FBL, VPS41, FAM25G, SRP14, POLR2K, DYNC1H1, POLD1, SNRNP27, CIAO3, SUPV3L1, IARS2, EXOSC8, MCM6, CTDP1, TOMM22,
EIF5, PCF11, CDC7, FBXO5, SRSF11, SF3B1, SMC3, RPLP0, CRNKL1, RPS18, EIF2B1, ANKRD20A2P, IMP3, SNRNP70, DARS1, PRPF4, COPS5, RPE, USP8, DDX47, TCP1, RAD51, NAA50, NDC80, PABPC1,
INTS1, PDCD2, ANAPC2, RPL26, UTP20, SUPT5H, PDCD11, EPRS1, SRP72, SNAPC5, NAE1, MFAP1, ST20-MTHFS, PSMC1, RAE1, EIF4A1, KANSL3, PAK1IP1, CDK2, ALG1L1P, TRAPPC4, RPS25, PSMD11, RPL7A, SYF2,
UQCRH, DHX15, EEF1A1, NXF1, SMARCB1, BUD31, WDR74, HEATR1, CUL2, YBX1, CDIPT, SAE1, POLR1B, AURKA, SACM1L, RPS3, TFRC, KRABD5, TBCA, MED26, CDC5L, COPG1, SKP2, SEC61A1, GTF2E1,
RPS7, RPL31, CIAO1, SKP1, SRSF1, RPS2, TLN1, RPP40, RPS3A, MRPL21, NUP43, PSMC5, SMG1, CHMP2A, PCBP1, UBA2, ATP6V1A, TTC1, PSMD1, PPP1R8, AQR, TIMM13, ARCN1, NOC4L, TIMM23,
IK, NIFK, TSPYL5, GNL2, NOP56, DDX23, TAF1C, RBMXL1, IFITM2, ELP1, TBCC, RPS23, NUP62, UBA3, RSL1D1, INTS5, OIP5, RPS15, ZNF492, EEF1B2, VPS18, TTI1, RPL27A, HINFP, THOC5,
ELP6, MTPAP, AFG2B, CPSF2, IPO13, CNIH4, MCM2, PSMD2, COPE, TRAPPC1, MED6, SNAPC1, FAM86B1, CEP131, MRPL33, PRPF3, RPL37A, PABPN1, IPO11, AP2S1, NVL, ACTR8, SCFD1, KCMF1, PRPF38A,
CFAP298, UBR4, BYSL, ZBTB11, TARDBP, NOP2, PFDN6, NRBP1, CSE1L, NAT10, GTF3A, SRRM1, DENR, RBM14, PRPF38B, GMPPB, MED7, ILF3, NCAPD2, PSME1, DAD1, POLA2, RPP30, PPP1R15B, UBE2N,
RMP64, TAF5, MPHOSPH10, TOP3A, H2BC11, TIMM44, TTK, NPLOC4, RPL15, CCNB1, NOC3L, USPL1, TTF2, EIF2B4, URB1, MED4, ATP2A2, POTEG, MAGOH, PPIL4, DNM1L, WDR12, RFC5, BCAR1, PPP4C,
POLR3F, TAF8, SON, SUPT16H, EBNA1BP2, FMC1-LUC7L2, TERF1, TSG101, BANP, RANGAP1, RRS1, CSTF1, NOB1, KRI1, TUBGCP4, TFIP11, VPS28, CACTIN, ANAPC1, CDC40, MDN1, LSM6, DNAAF10, TRAPPC5, HAUS4,
TERF2, CYCS, ARIH1, EIF2S2, RPAIN, GTPBP4, EXOC3, TBCD, CHERP, CDC37, NUP160, CHMP5, TNPO3, SMG6, PPARGC1B, ATF4, MRPL43, POT1, NOP10, CCNH, SNF8, CRKL, ATP5MF, LSM3, PELO,
RBM28, ADSL, NSA2, FNTB, RPL6, RPN2, INS, EIF4E, UPF2, SMN2, MYBL2, NSMCE3, PDAP1, ALG2, POP5, CENPT, UFD1, UPF1, ZNF207, WDR7, NDUFS5, SDHC, SLC39A10, TARS2, RPN1,
HAUS6, KIN, INTS4, ILF2, NOL9, AHCY, HSPA5, AFG3L2, NOP9, ORC1, LETM1, VMP1, GINS3, DMAP1, CCDC174, CNOT3, RFT1, DDOST, DHX16, PKM, AQP7, ELP3, PRORP, ALG14, DNAJC9,
AGAP6, CDC73, ATP6V1E1, RAD9A, LSM8, HYPK, LSM11, DHX33, LINC03124, DDX11, TICRR, EEF1G, RBBP8, MVD, NAA15, PSMC6, HNRNPU, MYO1H, KIF18A, RPLP1, MIS18BP1, SHQ1, SPATA31A6, RSRC2, SNIP1,
PDCD6, CIAO2B, BRD4, NMD3, SIN3A, RPL35, SNRPD3, EXOSC2, ZNF559, PRRC2A, CENPH, GET3, LCE1C, MRPL15, HMGCS1, GINS4, CEBPZ, PAXBP1, ZNF816-ZNF321P, PPP1R12A, POLR1E, VPS51, RPP14, MCM3AP, DDX24,
DDX42, WDR75, RBBP5, MED17, MZT1, ZC3H18, RPL38, CRIPTO, MRPL57, POU5F1B, RPL34, EXOSC7, KRR1, GBF1, WDR77, RARS1, RCC1L, MRPS16, GJA3, MFN2, PYM1, WDR18, CHTF8, TBL3, RPAP2,
NCAPG2, TEN1, SART3, ZWINT, NUP88, CHORDC1, DDX18, WDR5, ATP6V1G1, ERCC2, BCL2L2, TMA16, MED22, FOXA1, CMPK1, PI4KB, TMEM258, SSBP3, PPP1R2, TNNT2, MST1, DPH3, DCTN6, UBE2I, NBPF3,
KNL1, SDHB, GZMH, GALP, NPAT, VPS13D, TFDP1, SEPHS2, RBM39, MRPL10, CCT5, FEN1, EGLN2, STN1, BRIX1, GTF2H4, RBAK-RBAKDN, PTCD3, EIF3G, CHMP3, RBBP6, AP2M1, ZSCAN20, PSMC4, NOL6,
XRN2, SPRTN, ZNG1B, RBBP4, TSEN2, NUDT4, COA7, NCAPH, TRAPPC8, POLR2H, RRN3, VIRMA, RPS5, RPL36, MCMBP, BOP1, RNMT, PI4KA, NRF1, UBC, EXOSC10, ATP6V1C1, PTPN23, MED18, TSEN54,
GMPS, RIOK1, SLC35B1, MAD2L1, OR4K1, AKIRIN2, SART1, FARSA, HNRNPM, VHL, COPZ1, POLD2, THG1L, XPO5, PAF1, DCTN5, TBCB, CENPA, TPI1, HJURP, RPTOR, PSMD12, SEC61G, GEMIN6, ACTR1A,
AHCTF1, CENPE, ARID3A, GTF2A1, PLA2G10, URI1, RGPD6, HMGN2, TOMM20, NELFA, SGO1, CHCHD1, RPSA, KRTAP4-2, NOTCH2NLA, CCNK, SDHA, UNC45A, CTR9, COG3, MEPCE, PTK2, KAT8, SPDYE1, MRPS27,
INTS7, CINP, POLR1F, KRTAP5-7, ARMC7, GTF3C1, MRPL32, PWP1, PPIH, GOSR2, DSN1, CDK11A, STX5, RUMY2, CSNK2B, PPAN, ATP5F1E, SMG5, NLE1, CMTR1, RMI1, RPL7L1, EP400, SPCS2, NUP214,
FOXM1, MRPL12, H2BC13, CRLS1, BARD1, SEH1L, ANAPC5, NPIPA1, MOCS3, STX18, HGS, SPDL1, NOM1, ARID1A, CPNE7, CAPZB, THOC3, DCTN2, SNAPC2, PNKP, ZNF676, SASS6, HDAC3, SMNDC1, DPPA3,
NUP155, COX7C, ELAC2, EIF3E, OR11H1, COASY, CNOT1, MNAT1, SRP19, ABCF1, SLC39A7, DDX6, NPM1, SPDYE2, UQCRFS1, ARGLU1, PNN, CNN2, POP1, YY1, PPY, SKA3, BTBD9, ACTR2, MARS2,
ZC3H8, ISCA2, SCAP, TBC1D3B, ATP5F1B, CPAMD8, COPS3, URM1, HIRA, NMT1, OTOP1, GRB2, NELFE, DCLRE1B, CTU2, DNAJC19, SMARCE1, ZNF468, MRPS6, SKIC8, COPS4, EEF2KMT, MRPL4, LRPPRC, HMGCR,
TUBGCP6, VMA22, DDX27, KTI12, NOP16, RPL36AL, ESF1, PSD4, BUB1, MTG2, GTF2H1, SNAPC4, ZNF692, PSMD8, KMT2D, CYC1, RNPS1, PPP2CA, STAT5A, MIS12, INTS8, OSTC, EIF2B5, MRGBP, PRPF40A,
MRPS35, MRPL49, SRCAP, GFER, REV3L, GTF2E2, EFL1, COX5A, DSCR4, EMC3, BRF1, COG2, NOS1AP, PHF12, EPN3, PHAX, ATP1A1, EIF6, SMC4, GET1, TEDC1, WDR3, LSM10, RAC1, MLST8,
LTV1, DMRTA2, NOP14, LSG1, DDX51, DOHH, HAMP, PPIL1, ATIC, SDHD, HOXD13, KAT5, NOL8, VPS33A, PTAR1, GTF3C2, NUCB1, SNAPC3, RGP1, EXOC5, OR5K2, SRP68, CSTF3, MRPS5, BCLAF1,
GTF2H2C, SRRT, PGS1, RAD17, ALYREF, ATP5ME, RPAP3, EXOSC5, ATR, NSMCE1, MRPL14, EXOSC3, CHMP7, NOL7, CAP1, ATL2, AFG2A, RPF2, UQCRC2, ELP2, NSMCE4A, UTP25, HCRTR1, GEMIN7, SERBP1,
SGPP1, RBX1, GOLGA8K, UBE2Q1, U2SURP, CPSF6, HECTD1, PLRG1, SDC1, SAMD4A, SRSF10, MRPL38, PAICS, PGAM1, LENG8, SLC35G6, DYNLT4, RIOK2, RPF1, COXFA4, UTP11, RPS27, STARD7, FLOT1, VMA12,
EXOC7, CTPS1, MMS19, GABPA, EIF3M, PRMT5, DDX5, MCM3, SUMO2, LRRC37A3, EARS2, KCNA10, TPT1, PTPA, EWSR1, POLR1H, TP53RK, CCT6A, CHMP1A, GNL3, TUBB8, HMGB1, SEC16A, GPS1, PSMC2,
KDM2A, NXT1, OR4K13, SHLD1, EXOSC9, RPL28, MRPL39, OR4E2, ANAPC15, BRCA1, MTRNR2L8, NFYB, ACTR1B, IFNLR1, UBE2D3, NCR2, CEP192, MRPS23, GTF2F2, ATP6V1H, NDUFAB1, RCOR1, ATP5F1C, MRTO4, HSPE1-MOB4,
XRCC5, CWC27, PES1, CTNNBL1, CEP43, MRPS14, ESS2, TXNRD1, SUGP1, PRAMEF17, CCAR1, HAX1, HSD17B12, NDOR1, NUBP2, SEM1, VPS45, RCL1, URB2, DDX59, SLC38A7, POLR3E, CDAN1, FNBP4, MED21,
OR7A17, NUMBL, GSTT2B, BUD13, ARGFX, NBEAL1, ATP5F1D, SINHCAF, ICE2, ACHE, ZNF254, TACC3, SNRNP48, H2AZ1, SARS2, GEMIN4, PPL, SFSWAP, PPP1R11, FPGS, NHP2, UTP18, METTL3, ARID3B, PIK3C3,
NCKAP1, OR1D2, TIMCC, RBM33, TFAM, RAB1B, OR8A1, HARS2, MRPL35, NUCLEOLIN, KIF14, COG4, UTP3, GNB1L, SHISA5, NOL12, PSMF1, CIT, DIS3, NFYC, MRPL55, ZNHIT6, AURKAIP1, UQCRC1, TAF10,
RNF20, EIF3F, HLA-C, ECT2L, COX6C, ATP5PO, GTF3C5, ZNF407, CTRB2, DHFR, DHPS, DPF2, EXOC1, ATP6V0D1, PSMB7, PALM2AKAP2, SRD5A3, PSMG2, NSUN4, SLC25A10, IPO7, ETFB, METTL16, ALG1, NCAPH2,
TRPV3, GMNN, PTTG1, RTCB, EXOSC1, CRACD, ANAPC10, ELOA3BP, MRPL20, TRPM7, FRG2, WDR1, SLC16A5, CACNB3, OR2T29, ZDHHC22, HAUS3, UTP23, OR2T3, SLC2A1, ZNG1C, KLC2, SDAD1, RPA2, STXBP1,
NUP98, KIF20A, FAM181A, CEP55, CYS1, ACO2, ACTB, GFM1, SLC7A8, LSM4, PPIA, NAA25, YTHDC1, PTPN1, ZNF253, PRAMEF5, UXS1, CHGA, MRPL34, WDR25, DIMT1, PLEKHG3, GPR137C, CNOT7, MRPS22,
PTMA, CCDC59, EDAR, TGS1, DDX19A, MRPL2, FEM1A, TMED2, MED20, INTS14, PSMG3, METAP2, MRPL53, KATNB1, WSB2, HAUS8, CCDC144A, VPS72, RNF8, ZNF24, H3C13, ZFTRAF1, SNUPN, BDP1, TAF2,
PPP2R1A, HMGA1, COPS8, MYH6, FAM32A, ATP5MG, CHCHD2, GRSF1, DNAJC8, WNK1, CKS1B, RFC4, LRRC37B, MED28, LTB4R2, PDCD6IP, DUXA, RAB18, OGDH, NUDC, TMED8, PDE4DIP, 729574, PFN1, NCOA4,
SLC26A8, WDR73, ELOC, WDR46, PNPT1, ATXN7L3, DDX46, KRAS, PXN, RBM48, THOC1, MCL1, EXOC8, RTF1, IYD, ZCRB1, ISG20L2, UBQLN4, SPTLC1, KLHL11, PEF1, UBE2L3, AGAP5, TPP2, GCN1,
MRPL41, DHX9, SMAGP, OR1J1, RTRAF, EIF1, CARS2, USP10, EXOC4, KANSL2, MAU2, POLRMT, DAP3, YJU2B, WSCD2, PFAS, PRSS50, USP39, NCAPD3, POGZ, RICTOR, TOP1, DHFR2, CENPC, TUBA1C,
BHMT2, LIN52, SURF6, FXN, ZC3H11A, DNAJA3, DDX39B, COX5B, H2BC3, SNRNP40, PSRC1, PCDH1, H3-5, KRT16, STRAP, DCTN4, ADRM1, ARHGEF40, MEN1, WBP1, FIS1, SLC22A17, LTBP3, MRPS31, RPL17-C18orf32,
H2AC20, CTC1, DPY19L2, DNAJA1, UBAP1, IPPK, ZFP69B, MRPL28, TRIM49C, MRPS34, KRTAP9-2, OR2T5, SMC5, KMT5A, NUP107, OVOL2, DCAF6, CENPS, FARS2, MRGPRE, SLC9A3, PTGER4, STAMBP, GRK7, VPS39,
AARS2, ARFRP1, ZCCHC9, RBM42, ANKRD36, XRN1, MRPS9, RRP15, NMNAT1, SEC62, CWC25, ARPC3, PPME1, TMEM184A, RIPK3, CCDC78, ACTR10, ARF6, ZFP1, TIPIN, SF3B6, C19orf53, CUL7, WDR70, CFDP1,
RPS21, VPS37C, ANAPC13, POLR3C, RNASET2, RTF2
